# BRD-A19500257_geldanamycin_MCF7_24.0_h_10.0_um

Organism: Homo sapiens
Source: Harmonizome dataset LINCS L1000 CMAP Signatures of Differentially Expressed Genes for Small Molecules
Set type: small molecule perturbation
Association: gene-small molecule associations by differential expression of gene following small molecule perturbation
Measurement: gene expression by L1000 assay

Increased expression (641):
CTSL, COL2A1, ATP6V1A, ARL6IP1, HSPA2, CD24, MMP2, IGHD, GSTM3, GNLY, ARPP19, SC5D, GCLC, H2BC8, RGS2, PERP, WIPI1, HGD, CTDSP2, CAPG, NEDD9, 1060P11.3, TBC1D8, BTG2, RNF43,
EFHD1, KRT7, PPP1R3C, FBLN1, PFN2, PNKP, HECA, TWIST1, S100A8, CPD, EFCAB14, LUM, OSBPL9, TNPO1, KDM3A, AKR1C1, BCL6, ADIRF, EIF2AK1, ADAM10, MAFF, TAC1, DRAM1, EPB41L3, TCIM,
S100A9, IGBP1, TLE4, DUSP1, RGS1, PRUNE2, PIK3CD, UBXN7, CCND2, HSD17B11, IGLJ3, PLA2G2A, CALR, PHF1, WAC, PER1, EIF4B, CRYZ, DSP, RND3, MYO6, SNX6, CFB, DDIT4, GBE1,
ELF5, IGKV1-5, ZMAT3, ADH1B, AGRN, EMX2, TNNT1, TFPI, TNFSF10, RAB5B, LTF, TPSB2, COL9A2, ANKMY2, COL6A2, LPGAT1, TSPAN12, ENPP2, TNS1, GLUL, AGR2, CDH1, LYN, LPIN1, ATP2A3,
MLLT11, NUMA1, PTGS1, ARFGEF1, CAB39, H2BC21, DPP4, GNB5, TGFBI, LDB2, GZMA, GOLGB1, GNE, REEP5, SLC11A2, GRAMD2B, ARMCX1, BNIP3L, TAX1BP1, WASL, ENO2, RETREG3, SYNE3, NUCB2, HMGCS1,
REEP1, ENTPD1, PLOD2, IL32, EPHB2, IGKV3-20, NUPR1, PFKM, NEDD4L, ARL6IP5, ALCAM, PCSK1, MAGED2, RAB17, ABHD4, MKNK2, RNASE1, CD59, HSBP1, GULP1, TRIM2, GABARAPL1, FAM13A, CD164, ZDHHC7,
DLG5, TRAC, HEXIM1, SH3BP5, H2AC6, GAGE3, IGSF3, IGKC, LDHB, DEPP1, NFKBIB, SLIT2, KRT18, P4HA2, RHOB, IGLV2-23, ZMYND8, ORAI3, HOXB2, PDCD4, STK26, GSTA1, GATA2, CDKN1C, CPE,
ERGIC3, MINPP1, BLNK, DHCR24, WBP1L, TFAP2A, CASP7, IRS2, GDF15, ABCC5, FOXJ3, UBE4B, DHRS2, FGFR2, TCF7L2, GPR37, AKAP9, CDC50A, SLC16A1, COL4A3, SH3GLB1, HSP90B1, GZMB, ZNF91, DNAJB4,
IDI1, CTSK, CCDC28A, MAP1LC3B, VAMP1, NBR1, MAGEA6, SGCE, MSMO1, MEIS1, LMO2, SRGN, NCOA1, PAPSS2, SLPI, MXI1, PPBP, KIAA0232, LIMCH1, GHR, SLC16A4, NRIP1, MDFIC, KLHL24, EPCAM,
NIBAN1, VEGFA, MAGEA3, AUTS2, VGLL4, AKR1C2, A2M, PTGER4, STXBP2, ZSWIM8, MYLIP, FN1, CPA3, EIF1AY, MBOAT7, RGS5, UCHL1, FADS1, COL4A5, RAPGEF2, COBL, PUM1, SFTPB, CEACAM6, RPL31,
FOXO4, MOXD1, BRD4, WFDC2, UPK1B, RPL38, AMOTL2, STS, EIF3L, PNRC1, MAOA, S100A4, PEG10, TIMP3, TSC22D1, SLC39A6, TOMM20, PPL, CTNNA1, ATP9A, NUDT9, TMEM59, HEY1, LEFTY1, NPC2,
IGFBP3, TTN, CITED2, LOC100272216, KLRB1, SST, H3-3B, PLIN2, PRSS8, MAN1A1, PLXNB2, FTH1, S100P, NBEA, TGM2, SLC2A10, DST, CYP51A1, MAGEA12, TF, RAP1GAP, COL1A2, HPGD, OGDHL, TSC22D3,
KDM5B, TBX3, ACLY, MKRN1, LBH, ITPR1, PTPRO, TRAK2, HSPA1A, PLCB4, DIPK1A, MEIS2, LAMB2, SLC16A3, KRT19, CAPN6, LYPD1, RRS1, ITM2C, RIT1, PRKAR1A, SYF2, MT2A, RARRES1, HBP1,
NSDHL, KLHDC10, UBQLN2, FXR1, HSPA8, VCL, AZGP1, CREB3L2, BTG1, AKR1B1, GPC4, LGALS3BP, BCHE, SNHG32, CDK19, DAB2, COBLL1, MME, AMACR, ANK3, BRD8, SORBS2, GRB10, C1QA, LXN,
SHB, STC1, HTR2B, BBX, EGFL6, CCL5, WSB1, HERPUD1, CCNG2, BASP1, PTN, ITGB5, SCARB2, ALDH2, ATP1B1, HMGN3, MTF2, RAD21, GAS6, GPBP1L1, PDZK1IP1, CGA, CD46, RPL22, BCAM,
TM9SF3, AQP1, FABP4, SEL1L, CTNND1, PROCR, JADE2, PCBP2, TTC3, TRIM38, BPIFA1, PLD3, IGKV4-1, LGALS8, ANO10, COLEC12, SLC6A14, SKAP2, SAT1, FZD2, CCNG1, OAZ2, KDM6A, ME1, ACSL1,
CADM1, NCOA2, IGLL3P, BIK, HOXA5, NFAT5, FNBP1, RPS11, MOSPD1, GNS, CCL18, HBB, HSPH1, SCGB1A1, USP9X, TRAM1, KCNJ2, GLRX, C1orf115, LYZ, NEB, IGHM, CCNB1IP1, H1-2, FGF13,
OGA, SIK1, MVP, HSPD1, CDKN1A, RPS27L, NTS, DNAJB9, SELENBP1, STK38, HSPA6, ST18, CXCR4, STAT6, ERG28, FEZ1, ALDH1A1, CMAHP, NPTX2, GOLPH3L, TXNIP, SLC5A3, HMGCR, SLC35E2B, DNAJC6,
TBL1X, DLK1, EFNA1, PSAP, COL4A6, PLPP1, CXCL9, IER5, SERINC3, JMJD6, PAM, MICAL2, FAM117A, HLA-DQA1, CLEC2B, HMGB3, HLA-E, ERBB4, LY75, EZR, SPTSSA, CALCOCO1, SDCBP, POU2AF1, DKK1,
JCHAIN, MFAP5, SYT1, SLAMF8, ST13, CD99, MBNL2, TENT5A, FADS2, PRKCH, GAS1, ST6GAL1, SRSF5, PDIA3, MB, VTCN1, TLK2, LPIN2, FXYD2, VCAN, CES1, SLC38A2, DNAJC12, KDR, RAB13,
VGLL1, BSG, QPRT, SERINC1, IL2RG, PDE4D, NEU1, CHI3L1, MID1, IGLV3-19, ITPKB, XIST, PDP1, DCN, LITAF, TNFAIP3, ZBTB38, TUFT1, GOLGA8A, MS4A3, FBN2, TMEM41B, TMEM45A, OLFM4, ALDOC,
DDX17, SFRP1, GUSBP11, MAPKAPK2, SLC12A2, YPEL5, ZNF292, TMT1A, BAZ2B, NDRG1, C1QB, PPP1R16B, ZNF395, COL1A1, SPARC, CFTR, LTBP1, SULT1A1, TXNRD1, CCNI, DYNLRB1, CD44, PROM1, CASP10, FOLR1,
CPB1, AFF1, ERBB3, CALCOCO2, MARCHF8, ERBB2, TNNC1, CDC14B, H2BC4, ROBO1, DNAJB1, COL3A1, DENND1B, TAB2, PRRG1, LCN2, MNDA, INSR, OBSL1, JUP, RYBP, PINK1, GRN, MMP7, MINDY1,
PLAAT4, PBXIP1, ITGB1, BNIP3, CD163, SCPEP1, EPAS1, ADGRG6, SF3B1, ACSF2, MAP7, KDELR1, IGF2BP3, GSN, STOM, TPSAB1, PIK3R3, DNAJB6, SGK1, VAMP8, PAIP1, WDTC1, SELENOP, CERK, DAZAP2,
ODAM, P4HA1, INSIG1, TFAP2C, SLC6A8, APOD, GPER1, DDX3Y, TWSG1, RBP1, RANBP2, ARHGAP29, TPBG, GPNMB, SCNN1A, CLSTN1, ABCB1, PTOV1, ADGRE5, IGF2R, SLC2A3, AZU1, FAXDC2, VAV3, BEX1,
CXCL13, LGALS1, HMOX1, RTN2, IGL, CYFIP2, SESN1, BCAS1, CDH3, DEFB1, CXCL8, ASXL2, MCOLN1, CAMK2N1, ABCC4, ELANE

Decreased expression (599):
SPINK1, FUT4, SORD, DSCC1, SLC4A4, EMP1, P2RX5, GATM, SRSF6, HMOX2, NAE1, ADD3, MRPL57, ASRGL1, CYB561, GALNT3, NSG1, GPM6A, PGC, PSMB10, MAP3K5, POLD2, GAP43, NPY, FJX1,
FABP1, C11ORF48, NNMT, KAZN, CLPP, UBE2N, ETNK1, RCAN1, NDUFAF1, TXNDC9, F12, NPDC1, EREG, SUV39H1, NDUFB6, RRP1B, NELL2, CDCA4, TLCD3A, CSTA, RPS6KA1, AGT, METTL1, TUBB2A, CD200,
CKAP4, ID1, TIPARP, CHI3L2, SERPINE2, SERPINB9, SERPINB3, AKAP12, POLR2I, TSPAN8, YIF1A, RPP40, CHL1, RARRES2, MRPS12, TMEM160, JPT1, NMU, MT1X, GGCT, PTGDS, COL10A1, APP, GARS1, USP18,
PLEKHJ1, MTHFD1, PRKCA, EMG1, OIP5, CCND1, DPAGT1, MRPS35, LRFN4, TUBB3, PDXK, PRR7, ICAM3, SEL1L3, QDPR, KRT23, PFKFB3, RANBP1, SERBP1, TFF1, NARS2, PRIM1, CANT1, GTF2H4, ODC1,
DNM3, NUP85, ZNF239, KRT14, RFTN1, FGB, TXN, KRT16, TNC, PTPRZ1, PALMD, ZNRD2, KRT6B, IMPA2, TRH, CFAP298, RHOBTB3, OXA1L, TRIM16, RRP7A, BHLHE41, CLTB, PNO1, POLB, DDX21,
ECM2, CXCL14, METRN, GBP1, DPH2, UBE2G2, RUFY3, SLC7A1, ASF1B, DLC1, ENDOD1, ZNF593, GINS2, WSB2, DNAJC2, SPRR3, TIMP4, GSTO1, HLA-DQB1, LDLRAD4, MAK16, AKAP1, CCDC85B, IGFBP4, THY1,
TIMM9, CDC6, PMS1, POLE3, ABCF2, NLE1, FAM216A, EXOSC5, IL17RB, MFHAS1, ABCE1, ARHGDIA, COMMD8, BCAT1, MRPS16, CBS, LIG1, TRIM14, SLC27A2, WDR74, UCHL3, PLAC8, MREG, CDC7, SAC3D1,
MCUB, DHFR, GRWD1, PRMT3, PRKCI, TSR1, VRK1, NT5DC2, OXLD1, PSMG1, TBC1D31, TRAPPC4, NOLC1, PAK1IP1, C1QBP, MGAT2, CXCL12, IPO4, SPARCL1, TMEM109, RIOX2, INPP5F, HNRNPAB, CYCS, AEBP1,
ITGAE, SERPINB6, UCK2, KLK10, WDR43, HBEGF, PUS1, SERPINB5, PLXNC1, MYB, SMYD2, TSPO, UAP1, SNRPE, POLR2L, NPM3, C1orf116, FABP5, MCM3, SLC25A15, BOP1, PPP1R14B, RBM34, NQO1, IL1RN,
CD34, UGCG, BCS1L, PTGES, TRA2B, AK4, PSME3, IFRD2, LSM7, THBS1, PWP1, NOAZFP, SRRD, STEAP3, MAN1C1, PITX1, RNH1, CDC25A, IRAK1, SRSF7, GTF3A, NOC3L, PYCR1, ANXA5, IGF1R,
PPRC1, HMBS, FSD1, WDR12, SLC5A6, NFIB, GINS1, IMP4, RABEPK, CYBA, PAICS, GRK6, RNF126, CHPT1, XBP1, CCDC86, EXOSC2, MCM2, SMAD1, POLR1G, NOP16, RPIA, KLK11, PAWR, ADISSP,
TUBG1, SLC1A1, PHLDA1, TUBA4A, POLA2, PRKAR2B, ANXA1, POLG2, FERMT1, ISG15, F2RL1, BRCA1, ELK3, GMDS, UGDH, CELF2, IMPDH2, SAMD4A, EIF5A, TDP1, SRSF3, ESR1, PXMP2, GMFB, PRKCD,
DTL, PTGER2, CHEK2, LOXL1, ACOT7, CHST15, RXYLT1, IPO5, ASNS, CDC45, NOP56, EEF1E1, NUP210, PFAS, PDSS1, KLF6, NAA15, ANTKMT, H2AX, PEG3, KLF4, GALE, GJA1, KANK1, DUSP7,
GADD45B, ATP5F1D, LMO4, OAT, PODXL, TIPIN, NID2, TMEM185B, PYGL, KYNU, DTNA, RAN, SET, LAMP5, ENDOG, CLDN18, DDX10, DLD, MYBL1, TAGLN2, APRT, SLC26A2, SRPX, OPN3, FABP7,
TUBB4B, PAQR4, NHP2, MRPL3, MX1, PRMT5, CYC1, CKLF, RRP12, GLRX2, GSTA4, TMEM70, PRKDC, IFIT1, GART, CDH11, PUF60, FXYD6, MYC, CTPS1, PI3, GREB1, NUP62, RBBP8, SPRR1A,
MCM6, MRPL24, GAL, MRPL15, DNPH1, CSPG5, KRT10, NDUFAF3, MRTO4, TIMM8B, MCM7, UTP14A, UCHL5, S100A7, TM4SF4, AMDHD2, SLC25A11, CCNA2, MCM10, MCM5, FLAD1, S100A2, NUDT1, EGR3, SPDEF,
SLC25A32, ALG6, MRPS11, ABLIM1, FHL2, CYP1B1, LY86, RPA3, SIGMAR1, C3, HAUS7, TSEN2, CD320, LCMT2, NUP98, VAT1, MCM4, SOX9, FASTKD3, EIF1AX, SPINK5, EED, RMI1, LHX2, AK1,
NES, SSBP1, EZH2, PGAM1, NXT1, AURKB, CENPU, SERPINB2, ADSL, S100B, MTERF3, OLFM1, IFI6, EIF4EBP1, PRDX4, RPP25, RAD51C, H4C3, KIAA0485, PCOLCE2, BST2, SCGB2A1, FPGS, MGLL, KRT6A,
ATG3, LPL, NPR3, TIMM13, IFI44L, PAFAH1B3, LAGE3, UPP1, TMOD1, SELENOW, EIF4G1, ANPEP, AIMP2, FTSJ1, TIAM1, SCO2, SRSF1, PPA1, SPRR1B, TFF3, SCGB1D2, ENTR1, TCFL5, POLR2E, POLR3G,
ACTN1, ALOX5, SRM, RAB20, C6orf62, HELLS, RFC4, SFN, HDHD5, LYSET, AMD1, C11orf24, TRIP13, IFI44, TUBB2B, HOMER2, FEN1, TYRP1, NOP2, PRPF4, CDKN3, PUS7, MTRR, TAGLN, SPRED2,
MARCKS, SMAD3, CAD, TSPYL5, KRT1, MRPL12, JAG1, RNASEH2A, FAH, GPX1, MSX1, PNP, DESI1, PHLDA2, SLC39A4, DCTPP1, CCNE2, COA1, LOC100505650, PNMA2, RRP15, TM4SF1, DEGS1, IER3, RUVBL1,
CD81, SEH1L, PWP2, SIVA1, EIF5, TSPAN7, ETFB, ENOPH1, CD47, SCGB2A2, LGALS4, SPON1, RFC2, ARPC5L, PCNA, LMNB1, STRA13, ISG20, SLC37A4, IMP3, TMEM223, AGPAT5, SLC19A1, ITGB1BP1, SMARCA1,
NQO2, CFD, RNASEH1, PARP2, TMEM126B, TMEM147, PAGR1, LRIG1, DKC1, MMD, PDGFRA, FAM86B1, DIMT1, PCK2, TRIP6, PRPF19, KCTD12, GFAP, CALML5, SCRG1, EBNA1BP2, NOL3, PSPH, GPM6B, EIF2S1,
PUM3, CYP4B1, TFPI2, RAD51, PLGRKT, CDK4, RAB31, IGFBP7, DDX39A, ID3, PMP2, CORO1A, TMX1, POLE2, MYBL2, TRIB2, POP5, PPIF, PRSS23, INPP4B, CD93, BYSL, NME1, MAPT
